Organism: Homo sapiens
Source: Enrichr library LINCS L1000 Chem Pert
Set type: genes differentially expressed after treatment with a drug or compound
Resource: https://clue.io/

Up-regulated or higher (79):
- AAK1 (AP2 associated kinase 1)
- ACIN1 (apoptotic chromatin condensation inducer 1)
- ADAMTS8 (ADAM metallopeptidase with thrombospondin type 1 motif 8)
- AK2 (adenylate kinase 2)
- ALDH6A1 (aldehyde dehydrogenase 6 family member A1)
- ANKRD26 (ankyrin repeat domain 26)
- ANKRD36BP2 (ankyrin repeat domain 36B pseudogene 2)
- APEH (acylaminoacyl-peptide hydrolase)
- APMAP (adipocyte plasma membrane associated protein)
- APOA1 (apolipoprotein A1)
- ARAP2 (ArfGAP with RhoGAP domain, ankyrin repeat and PH domain 2)
- ARHGAP33 (Rho GTPase activating protein 33)
- ARL4A (ARF like GTPase 4A)
- ASGR1 (asialoglycoprotein receptor 1)
- ATP5MJ (ATP synthase membrane subunit j)
- BAZ2A (bromodomain adjacent to zinc finger domain 2A)
- BBIP1 (BBSome interacting protein 1)
- BCLAF1 (BCL2 associated transcription factor 1)
- BHMT (betaine--homocysteine S-methyltransferase)
- BRAP (BRCA1 associated protein)
- BYSL (bystin like)
- CAMSAP1 (calmodulin regulated spectrin associated protein 1)
- CDC14B (cell division cycle 14B)
- CENPC (centromere protein C)
- CHD3 (chromodomain helicase DNA binding protein 3)
- CHRNA4 (cholinergic receptor nicotinic alpha 4 subunit)
- CLDN7 (claudin 7)
- CLN5 (CLN5 lysosomal BMP synthase)
- CMKLR1 (chemerin chemokine-like receptor 1)
- CROCC (ciliary rootlet coiled-coil, rootletin)
- CSNK1A1 (casein kinase 1 alpha 1)
- DNPH1 (2'-deoxynucleoside 5'-phosphate N-hydrolase 1)
- DNTTIP2 (deoxynucleotidyltransferase terminal interacting protein 2)
- DPP4 (dipeptidyl peptidase 4)
- DSP (desmoplakin)
- ELAVL2 (ELAV like RNA binding protein 2)
- ELK4 (ETS transcription factor ELK4)
- EML3 (EMAP like 3)
- EML4 (EMAP like 4)
- ENC1 (ectodermal-neural cortex 1)
- ENPP1 (ectonucleotide pyrophosphatase/phosphodiesterase 1)
- EPB41L2 (erythrocyte membrane protein band 4.1 like 2)
- EPHA3 (EPH receptor A3)
- FAM234B (family with sequence similarity 234 member B)
- FASTKD1 (FASTK mitochondrial RNA regulator 1)
- FCER1G (Fc epsilon receptor Ig)
- GABRP (gamma-aminobutyric acid type A receptor subunit pi)
- GFRA3 (GDNF family receptor alpha 3)
- HBB (hemoglobin subunit beta)
- HCG4 (HLA complex group 4)
- HEY1 (hes related family bHLH transcription factor with YRPW motif 1)
- HLA-DRA (major histocompatibility complex, class II, DR alpha)
- IFNA2 (interferon alpha 2)
- IL16 (interleukin 16)
- ILF2 (interleukin enhancer binding factor 2)
- KCNA6 (potassium voltage-gated channel subfamily A member 6)
- KRTAP9-9 (keratin associated protein 9-9)
- LINC00472 (long independently transcribed non-coding RNA 472)
- MIS18A (MIS18 kinetochore protein A)
- NREP (neuronal regeneration related protein)
- NUP93 (nucleoporin 93)
- OLFML2B (olfactomedin like 2B)
- POLR1C (RNA polymerase I and III subunit C)
- RENBP (renin binding protein)
- REX1BD (required for excision 1-B domain containing)
- RRP1B (ribosomal RNA processing 1B)
- SLC25A16 (solute carrier family 25 member 16)
- STX1A (syntaxin 1A)
- STXBP1 (syntaxin binding protein 1)
- TBC1D9B (TBC1 domain family member 9B)
- TBKBP1 (TBK1 binding protein 1)
- TBPL1 (TATA-box binding protein like 1)
- TMEM230 (transmembrane protein 230)
- TSPAN3 (tetraspanin 3)
- TUBB6 (tubulin beta 6 class V)
- USP14 (ubiquitin specific peptidase 14)
- UTP25 (UTP25 small subunit processome component)
- VIPAS39 (VPS33B interacting protein, apical-basolateral polarity regulator, spe-39 homolog)
- WSB1 (WD repeat and SOCS box containing 1)

Down-regulated or lower (74):
ACO2, ADRB3, AHCYL2, AKR1C1, ALDH3A2, ALOX5AP, ANKRA2, APBA1, APLNR, ARIH1, ASGR2, ATG12, ATP2A3, ATP6V0C, ATP9A, ATXN1, BEX4, BMP10, C1orf35, CCDC33, CCDC40, CCL5, CDH11, CDV3, CFAP68,
CH25H, CHD1L, CLDN15, CLU, CUL4B, CYCS, CYP51A1, DCP1A, DMWD, DRAP1, EHMT1, EPOR, FAM53B, FASTKD5, FMO5, HTR3A, HTR5A, IFNA14, INO80B, IPO7, KIF17, KRT31, LDB3, LDHC, LMX1B,
LSM14A, MAGEB2, NPAS2, NPM1, NRSN2, NRTN, NUBP2, OGT, OPLAH, PLK1, POLD4, PWP1, RAB11FIP2, SLC14A2, TAF6, TALDO1, TANC2, TCF12, TGFB3, TMEM94, TRAF5, VGLL4, ZNF783, ZWINT

Set: CPC006 A673 6H-minoxidil-10.0
